CPC006 PL21 6H-as605240-10.0
Homo sapiens, Enrichr library LINCS L1000 Chem Pert

Set type: genes differentially expressed after treatment with a drug or compound
Resource: https://clue.io/

Up-regulated or higher (65):
- ACO2 (aconitase 2)
- ADSL (adenylosuccinate lyase)
- AK2 (adenylate kinase 2)
- ANGPT2 (angiopoietin 2)
- ANKMY1 (ankyrin repeat and MYND domain containing 1)
- ANKRD2 (ankyrin repeat domain 2)
- ARMH3 (armadillo like helical domain containing 3)
- ARSD (arylsulfatase D)
- AVIL (advillin)
- B4GALT3 (beta-1,4-galactosyltransferase 3)
- BBS4 (Bardet-Biedl syndrome 4)
- C11orf71 (chromosome 11 open reading frame 71)
- CALU (calumenin)
- CAPRIN1 (cell cycle associated protein 1)
- CASKIN2 (CASK interacting protein 2)
- CAST (calpastatin)
- CCND2 (cyclin D2)
- CD8B (CD8 subunit beta)
- CDC14A (cell division cycle 14A)
- CDHR1 (cadherin related family member 1)
- CFH (complement factor H)
- CIB2 (calcium and integrin binding family member 2)
- CLN5 (CLN5 lysosomal BMP synthase)
- DCHS2 (dachsous cadherin-related 2)
- DCTD (dCMP deaminase)
- DNAJC6 (DnaJ heat shock protein family (Hsp40) member C6)
- DNTTIP2 (deoxynucleotidyltransferase terminal interacting protein 2)
- DPM2 (dolichyl-phosphate mannosyltransferase subunit 2, regulatory)
- EHD1 (EH domain containing 1)
- EPHX2 (epoxide hydrolase 2)
- ESRRB (estrogen related receptor beta)
- FADS3 (fatty acid desaturase 3)
- GAPDH (glyceraldehyde-3-phosphate dehydrogenase)
- GPRASP3 (G protein-coupled receptor associated sorting protein family member 3)
- GRID2 (glutamate ionotropic receptor delta type subunit 2)
- GTF2H3 (general transcription factor IIH subunit 3)
- H2BC4 (H2B clustered histone 4)
- HAX1 (HCLS1 associated protein X-1)
- HIGD1B (HIG1 hypoxia inducible domain family member 1B)
- HIGD2A (HIG1 hypoxia inducible domain family member 2A)
- HMGXB4 (HMG-box containing 4)
- HNF4A (hepatocyte nuclear factor 4 alpha)
- IER3 (immediate early response 3)
- LAMC3 (laminin subunit gamma 3)
- LIG3 (DNA ligase 3)
- LINC00472 (long independently transcribed non-coding RNA 472)
- LMO4 (LIM domain only 4)
- MAOB (monoamine oxidase B)
- MARS1 (methionyl-tRNA synthetase 1)
- MMP1 (matrix metallopeptidase 1)
- NMT1 (N-myristoyltransferase 1)
- NRP2 (neuropilin 2)
- NTRK2 (neurotrophic receptor tyrosine kinase 2)
- PIH1D1 (PIH1 domain containing 1)
- PKP3 (plakophilin 3)
- PLSCR1 (phospholipid scramblase 1)
- PTGDR (prostaglandin D2 receptor)
- PYCR1 (pyrroline-5-carboxylate reductase 1)
- RAD50 (RAD50 double strand break repair protein)
- STX1A (syntaxin 1A)
- TCF7 (transcription factor 7)
- TOR1A (torsin family 1 member A)
- TRAM2 (translocation associated membrane protein 2)
- VCAM1 (vascular cell adhesion molecule 1)
- ZNF91 (zinc finger protein 91)

Down-regulated or lower (95):
INVS DCTN5 LAMA3 FOXO1 SMNDC1 EXTL3 ADRB3 CTAG2 ATG9A ITGB4 LPGAT1 ITGA2B LHCGR CEP85 DOC2B AIP CCL11 CCR9 GTF3C2 DNPH1 AKR1B1 FLNB CYP51A1 NRAS FAM153A
CORIN IL1R1 CPNE6 DTNA CCPG1 HS3ST1 ABHD2 CCL5 RGS10 MSH6 ASIC2 COBLL1 XBP1 DKC1 DAG1 NALF1 FERMT2 ADAM22 CA4 COL4A3 DPY19L2P2 NPTN GID8 CREB3L1 CLPTM1
SPEN COPS8 COASY FAM149B1 TNIP1 KNOP1 SESN1 AKR1C3 URI1 ALDH1B1 FRZB BSPRY GRM2 SH3BP5 GART NRSN2 CCL18 ADA PMS2P3 GABRR2 ADAM23 EHMT1 HDAC6 CDC40 GCLC
GAD1 LDAH GABRE GFRA2 BBIP1 CAPN10 HGFAC AHCYL2 PRAF2 KAZALD1 COG7 XRCC4 ANAPC5 ATP2C1 ETF1 DPP6 ZNF768 CALM1 HTR5A EFHC1
